# LJP006 MCF10A 3H-NVP-TAE684-0.12

Organism: Homo sapiens
Source: Enrichr library LINCS L1000 Chem Pert
Set type: genes differentially expressed after treatment with a drug or compound
Resource: https://clue.io/

Up-regulated or higher (55):
- A2M (alpha-2-macroglobulin)
- ACTA2 (actin alpha 2, smooth muscle)
- ADGRG2 (adhesion G protein-coupled receptor G2)
- AHNAK (AHNAK nucleoprotein)
- ARID5B (AT-rich interaction domain 5B)
- CASP10 (caspase 10)
- CD163 (CD163 molecule)
- CD55 (CD55 molecule (Cromer blood group))
- CFB (complement factor B)
- CFH (complement factor H)
- CHI3L1 (chitinase 3 like 1)
- CLEC2B (C-type lectin domain family 2 member B)
- DCN (decorin)
- DSP (desmoplakin)
- EFEMP1 (EGF-like fibulin extracellular matrix protein 1)
- ESYT1 (extended synaptotagmin 1)
- GCNT3 (glucosaminyl (N-acetyl) transferase 3, mucin type)
- GLUL (glutamate-ammonia ligase)
- GPATCH8 (G-patch domain containing 8)
- HOXA5 (homeobox A5)
- IFITM1 (interferon induced transmembrane protein 1)
- IGFBP7 (insulin like growth factor binding protein 7)
- IGKV1-5 (immunoglobulin kappa variable 1-5)
- IRS2 (insulin receptor substrate 2)
- KRT19 (keratin 19)
- LGMN (legumain)
- LMO2 (LIM domain only 2)
- LUM (lumican)
- LYPD1 (LY6/PLAUR domain containing 1)
- MAOA (monoamine oxidase A)
- MATN2 (matrilin 2)
- MFAP5 (microfibril associated protein 5)
- MT1X (metallothionein 1X)
- MXRA5 (matrix remodeling associated 5)
- MZB1 (marginal zone B and B1 cell specific protein)
- NEAT1 (nuclear paraspeckle assembly transcript 1)
- PDZK1IP1 (PDZK1 interacting protein 1)
- PEG3 (paternally expressed 3)
- PLA2G2A (phospholipase A2 group IIA)
- POU2AF1 (POU class 2 homeobox associating factor 1)
- PXDN (peroxidasin)
- S100A10 (S100 calcium binding protein A10)
- SCGB1D2 (secretoglobin family 1D member 2)
- SELENOP (selenoprotein P)
- SEMA3C (semaphorin 3C)
- SERPING1 (serpin family G member 1)
- SPARCL1 (SPARC like 1)
- SPRY1 (sprouty RTK signaling antagonist 1)
- SST (somatostatin)
- SYNE2 (spectrin repeat containing nuclear envelope protein 2)
- SYNM (synemin)
- TAGLN (transgelin)
- TES (testin LIM domain protein)
- TNFSF10 (TNF superfamily member 10)
- TSC22D3 (TSC22 domain family member 3)

Down-regulated or lower (37):
ATP1B1 BCL2A1 CALML5 CBR3 CCNE2 CDKN2A CLU CXCL13 CXCL14 EGR3 FGF13 FKBP14 FOSL1 FOXG1 H2BC8 HBEGF IKZF1 LRRC17 LTF MAP7 MEGF9 NEBL PDLIM1 PHLDA1 PHLDA2
PIR PLOD2 SHB SLC1A4 SORL1 SOX9 TLR4 TMEM158 TNFRSF12A TNPO1 VEGFA ZNF91
